Organism: Homo sapiens
Source: Enrichr library LINCS L1000 Chem Pert
Set type: genes differentially expressed after treatment with a drug or compound
Resource: https://clue.io/

Up-regulated or higher (43):
ABCG1 CCNB1IP1 CCNG1 CEMIP CLEC2B CTSK DCN DHRS2 DKFZP586I1420 EFS EPS8 GBP2 GJA1 HBP1 HMOX1 HSD17B11 ID3 IGL ITGAV ITM2A JAG1 KCNMA1 KLF4 LGALS3 LOC100272216
LSR MYO6 N4BP2L2 NOTCH2NLA NR4A2 PAPSS2 PDGFRA PLAT RPS11 SEMA3C SOD2 SOX4 STX1A TFAP2B TNC TTC3 VEGFA ZMIZ1

Down-regulated or lower (43):
ADCY9 ADRB2 ALDH1A1 ALDH3A1 AP2B1 ATP2A2 C3 CCDC86 CCL2 CCND1 CCND3 CDC25A CDK6 CRIP1 CSTA DDIT4 DPP4 EFEMP1 EPHX1 FOLR1 GADD45B GCLC GLIPR1 GUCY1A1 HMGCS1
HSPA1A INSIG1 ITFG1 JMJD6 MAGEA3 MAP7 MAT2A MME MSMB MXRA7 PCP4 PON2 RRS1 RTN1 SEL1L3 SKP2 TGFA TPD52L1

Set: LJP006 HS578T 3H-GSK-2126458-0.12
